Gene set: baclofen-1536
Species: Homo sapiens
Database: Harmonizome dataset CMAP Signatures of Differentially Expressed Genes for Small Molecules
Set type: small molecule perturbation
Association: gene-small molecule associations by differential expression of gene following small molecule perturbation
Measurement: gene expression by microarray

Increased expression (100):
- A1CF (APOBEC1 complementation factor)
- ABHD2 (abhydrolase domain containing 2, acylglycerol lipase)
- ADPRM (ADP-ribose/CDP-alcohol diphosphatase, manganese dependent)
- ADTRP (androgen dependent TFPI regulating protein)
- AHNAK2 (AHNAK nucleoprotein 2)
- AKAP8L (A-kinase anchoring protein 8 like)
- ANKRD12 (ankyrin repeat domain 12)
- ARFGEF2 (ARF guanine nucleotide exchange factor 2)
- ARHGAP33 (Rho GTPase activating protein 33)
- ARHGAP4 (Rho GTPase activating protein 4)
- ARHGEF17 (Rho guanine nucleotide exchange factor 17)
- ARHGEF28 (Rho guanine nucleotide exchange factor 28)
- BHLHE41 (basic helix-loop-helix family member e41)
- CA9 (carbonic anhydrase 9)
- CACNA1H (calcium voltage-gated channel subunit alpha1 H)
- CACNA2D2 (calcium voltage-gated channel auxiliary subunit alpha2delta 2)
- CD200 (CD200 molecule)
- CEP41 (centrosomal protein 41)
- COL17A1 (collagen type XVII alpha 1 chain)
- COL1A1 (collagen type I alpha 1 chain)
- DDX3X (DEAD-box helicase 3 X-linked)
- DEAF1 (DEAF1 transcription factor)
- DEPDC5 (DEP domain containing 5, GATOR1 subcomplex subunit)
- DGCR2 (DiGeorge syndrome critical region gene 2)
- DNAJB12 (DnaJ heat shock protein family (Hsp40) member B12)
- DNAJC4 (DnaJ heat shock protein family (Hsp40) member C4)
- DNPEP (aspartyl aminopeptidase)
- DPF1 (double PHD fingers 1)
- DTX2 (deltex E3 ubiquitin ligase 2)
- DVL3 (dishevelled segment polarity protein 3)
- EHMT1 (euchromatic histone lysine methyltransferase 1)
- EMID1 (EMI domain containing 1)
- FBXO9 (F-box protein 9)
- GPR137 (G protein-coupled receptor 137)
- HDAC4 (histone deacetylase 4)
- HOMER3 (homer scaffold protein 3)
- IFIT5 (interferon induced protein with tetratricopeptide repeats 5)
- IRS2 (insulin receptor substrate 2)
- JAG1 (jagged canonical Notch ligand 1)
- KCNJ5 (potassium inwardly rectifying channel subfamily J member 5)
- KIR3DX1 (killer cell immunoglobulin like receptor, three Ig domains X1 (pseudogene))
- KLF15 (KLF transcription factor 15)
- LMAN1 (lectin, mannose binding 1)
- LRRFIP1 (LRR binding FLII interacting protein 1)
- METTL16 (methyltransferase 16, RNA N6-adenosine)
- MPPE1 (metallophosphoesterase 1)
- MTA1 (metastasis associated 1)
- MYL12A (myosin light chain 12A)
- MYL4 (myosin light chain 4)
- MYO1F (myosin IF)
- NBEAL2 (neurobeachin like 2)
- NEK9 (NIMA related kinase 9)
- NR3C1 (nuclear receptor subfamily 3 group C member 1)
- NRSN2 (neurensin 2)
- NUDT18 (nudix hydrolase 18)
- NUDT4 (nudix hydrolase 4)
- ORAI2 (ORAI calcium release-activated calcium modulator 2)
- OSGIN2 (oxidative stress induced growth inhibitor family member 2)
- PBX2 (PBX homeobox 2)
- PDK2 (pyruvate dehydrogenase kinase 2)
- PLA2G4C (phospholipase A2 group IVC)
- PML (PML nuclear body scaffold)
- PTGS1 (prostaglandin-endoperoxide synthase 1)
- RAB6B (RAB6B, member RAS oncogene family)
- RALGPS2 (Ral GEF with PH domain and SH3 binding motif 2)
- RGS2 (regulator of G protein signaling 2)
- RNF126P1 (ring finger protein 126 pseudogene 1)
- RWDD3 (RWD domain containing 3)
- SDC2 (syndecan 2)
- SEC24A (SEC24 homolog A, COPII component)
- SEMA6D (semaphorin 6D)
- SIGLEC15 (sialic acid binding Ig like lectin 15)
- SIK2 (salt inducible kinase 2)
- SLC25A37 (solute carrier family 25 member 37)
- SLC4A8 (solute carrier family 4 member 8)
- SLC7A11 (solute carrier family 7 member 11)
- SLN (sarcolipin)
- SMC1A (structural maintenance of chromosomes 1A)
- SORT1 (sortilin 1)
- SOX15 (SRY-box transcription factor 15)
- SPART (spartin)
- SPOCK2 (SPARC (osteonectin), cwcv and kazal like domains proteoglycan 2)
- SPTBN1 (spectrin beta, non-erythrocytic 1)
- SRD5A3 (steroid 5 alpha-reductase 3)
- SYNJ2 (synaptojanin 2)
- TAF9B (TATA-box binding protein associated factor 9b)
- TBC1D19 (TBC1 domain family member 19)
- TBC1D2 (TBC1 domain family member 2)
- TIMELESS (timeless circadian regulator)
- TLN1 (talin 1)
- TMEM184C (transmembrane protein 184C)
- TNFRSF21 (TNF receptor superfamily member 21)
- TRD (T cell receptor delta locus)
- TRIB2 (tribbles pseudokinase 2)
- TRMO (tRNA methyltransferase O)
- TTLL5 (tubulin tyrosine ligase like 5)
- USP48 (ubiquitin specific peptidase 48)
- VAC14 (VAC14 component of PIKFYVE complex)
- VPS37A (VPS37A subunit of ESCRT-I)
- ZNF675 (zinc finger protein 675)

Decreased expression (96):
- ZNF76 (zinc finger protein 76)
- LTBP2 (latent transforming growth factor beta binding protein 2)
- CUEDC1 (CUE domain containing 1)
- ANKRD2 (ankyrin repeat domain 2)
- HIRA (histone cell cycle regulator)
- P2RY6 (pyrimidinergic receptor P2Y6)
- SLC9A5 (solute carrier family 9 member A5)
- NLRX1 (NLR family member X1)
- NPFFR1 (neuropeptide FF receptor 1)
- CCNT1 (cyclin T1)
- UNC93B1 (unc-93B1 regulator of TLR signaling)
- CNNM1 (cyclin and CBS domain divalent metal cation transport mediator 1)
- NIPAL2 (NIPA like domain containing 2)
- METTL25B (methyltransferase like 25B)
- PDPR (pyruvate dehydrogenase phosphatase regulatory subunit)
- SLC38A12 (solute carrier family 38 member 12)
- RAB30 (RAB30, member RAS oncogene family)
- TMCC2 (transmembrane and coiled-coil domain family 2)
- XRCC3 (X-ray repair cross complementing 3)
- PPP1R14D (protein phosphatase 1 regulatory inhibitor subunit 14D)
- ACADS (acyl-CoA dehydrogenase short chain)
- LZTS3 (leucine zipper tumor suppressor family member 3)
- DAPP1 (dual adaptor of phosphotyrosine and 3-phosphoinositides 1)
- FBRS (fibrosin)
- CIDEC (cell death inducing DFFA like effector c)
- UPP1 (uridine phosphorylase 1)
- OR2F1 (olfactory receptor family 2 subfamily F member 1)
- H2BC11 (H2B clustered histone 11)
- SCGB2A2 (secretoglobin family 2A member 2)
- GRPR (gastrin releasing peptide receptor)
- HEY2 (hes related family bHLH transcription factor with YRPW motif 2)
- CYP20A1 (cytochrome P450 family 20 subfamily A member 1)
- ROM1 (retinal outer segment membrane protein 1)
- ART1 (ADP-ribosyltransferase 1)
- TRAIP (TRAF interacting protein)
- PGGHG (protein-glucosylgalactosylhydroxylysine glucosidase)
- OXTR (oxytocin receptor)
- ARRB1 (arrestin beta 1)
- RIBC2 (RIB43A domain with coiled-coils 2)
- NACA2 (nascent polypeptide associated complex subunit alpha 2)
- LRCH1 (leucine rich repeats and calponin homology domain containing 1)
- MSI1 (musashi RNA binding protein 1)
- LSM14B (LSM family member 14B)
- ENO3 (enolase 3)
- RPH3AL (rabphilin 3A like (without C2 domains))
- RTL10 (retrotransposon Gag like 10)
- LINC00339 (long independently transcribed non-coding RNA 339)
- TMC5 (transmembrane channel like 5)
- SDC3 (syndecan 3)
- SAYSD1 (SAYSVFN motif domain containing 1)
- CHST7 (carbohydrate sulfotransferase 7)
- MAPKBP1 (mitogen-activated protein kinase binding protein 1)
- NKX3-2 (NK3 homeobox 2)
- PLEKHG6 (pleckstrin homology and RhoGEF domain containing G6)
- TNRC6B (trinucleotide repeat containing adaptor 6B)
- ANKZF1 (ankyrin repeat and zinc finger peptidyl tRNA hydrolase 1)
- PMM1 (phosphomannomutase 1)
- CGA (glycoprotein hormones, alpha polypeptide)
- C6orf47 (chromosome 6 open reading frame 47)
- STRA6 (signaling receptor and transporter of retinol STRA6)
- TUT1 (terminal uridylyl transferase 1, U6 snRNA-specific)
- THBS3 (thrombospondin 3)
- GMPR (guanosine monophosphate reductase)
- FMOD (fibromodulin)
- CAMKMT (calmodulin-lysine N-methyltransferase)
- C3 (complement C3)
- H2AC14 (H2A clustered histone 14)
- SLC3A1 (solute carrier family 3 member 1)
- FLRT3 (fibronectin leucine rich transmembrane protein 3)
- APLP1 (amyloid beta precursor like protein 1)
- ZNF329 (zinc finger protein 329)
- ALPK1 (alpha kinase 1)
- TAF15 (TATA-box binding protein associated factor 15)
- ACYP2 (acylphosphatase 2)
- GAMT (guanidinoacetate N-methyltransferase)
- ZSCAN31 (zinc finger and SCAN domain containing 31)
- YY2 (YY2 transcription factor)
- C1orf105 (chromosome 1 open reading frame 105)
- TICAM1 (TIR domain containing adaptor molecule 1)
- MMP2 (matrix metallopeptidase 2)
- WDR62 (WD repeat domain 62)
- PPT2 (palmitoyl-protein thioesterase 2)
- OSMR (oncostatin M receptor)
- GLS2 (glutaminase 2)
- NAA80 (N-alpha-acetyltransferase 80, NatH catalytic subunit)
- TCTN2 (tectonic family member 2)
- LZTFL1 (leucine zipper transcription factor like 1)
- SULT4A1 (sulfotransferase family 4A member 1)
- KAT2A (lysine acetyltransferase 2A)
- IL17RA (interleukin 17 receptor A)
- INPP5E (inositol polyphosphate-5-phosphatase E)
- FURIN (furin, paired basic amino acid cleaving enzyme)
- RIN2 (Ras and Rab interactor 2)
- MXD3 (MAX dimerization protein 3)
- HMOX1 (heme oxygenase 1)
- CTDP1 (CTD phosphatase 1)
